Organism: Homo sapiens
Source: KnockTF
Method: differential expression after knockdown or knockout of a transcription factor or cofactor; direction is not given

Most changed genes, in the source's order (500):
GZMA, ZMAT4, SERPINA1, OPRD1, KLHL1, CNTN6, ZNF423, FGF21, FGFBP1, ACSL5, RXRG, FRG2B, PSCA, PATE2, PRAMEF1, KLRB1, BATF2, SPOCD1, COL3A1, DAAM2, HCLS1, SYT4, PLIN4, CDC42EP5, SCTR,
SERPINB5, NODAL, CIB3, MIR553, GDAP1L1, CLDN20, EID3, TM4SF4, GPR87, PLA2G4E, MIR4254, MAS1, RARRES2, F2RL2, ART4, FCN3, DYDC1, KDM5D, SPINK1, FOXD4L5, BMP8A, TP63, MMP9, SLC6A11, LY6G6C,
INSM2, TMEM190, MOBP, FNDC7, DDX3Y, PRSS1, FRMPD4, STIMATE-MUSTN1, MRC1, KCNK17, CHRD, GUCY2D, MEP1B, FGR, PDZK1IP1, WDR49, CYP21A2, CNGB3, ITGA5, CXCL2, MEF2C, EVX1, SLC67A1-AS, SDS, NRG4,
KCNA5, CTXN3, OTOF, REN, TFDP3, MSLN, PLEKHG7, FUT6, MOGAT1, SERPINB2, FBXW10B, KCNC2, CPLX2, ITIH4, SCN1A, H3C11, RNF148, CLDN16, KCNH4, PRG4, TDH, GIMAP8, SLC35F4, AQP6, PRKY,
UTY, SMPD3, DRC11, HAS2-AS1, RNASE10, ESM1, LYZ, MOCOS, BHLHE22, SCARNA3, SCHIP1, HGF, DACT2, SLC37A2, TNS4, TWIST2, HRH4, AIPL1, TNC, FAM182A, XKR7, GZMM, GAS2L2, NUDT12, HGD,
LAMB3, COL19A1, GOLT1A, CFHR1, NCCRP1, RNF151, KRT6A, PKD2L1, ZFY, LDHAL6B, LCP2, H1-5, PCOTH, TMEM132C, FAM43B, TAL1, MIR98, TCHH, LEFTY2, RPS4Y1, AICDA, CDK5R2, NLGN4Y, KRTAP4-8, HAVCR2,
CELF3, EEF1A1P9, MUC13, C6orf15, FADS6, MYT1L, WSCD2, SPMIP8, BNC1, FETUB, MSH5, S100A11, PDE1A, SLC45A2, LGALS2, OLFML2A, SYN1, SLC8A2, PLIN5, SHROOM4, SCEL, NUDT16L2P, STMN2, NTRK2, STRC,
KCNN3, ELAVL4, BARHL1, CALML6, PRSS2, NTMT2, SLC14A2, ADAMTS15, FSCN3, GABRE, PHACTR3, TMEM213, MGLL, ARHGAP15, ACY3, PIK3R2, AGAP5, VRTN, PATE4, TCP10L3, SLC24A4, SYT5, KCNK5, CFHR5, CHRNB2,
COL5A1, NME1-NME2, SNORA2B, MDFI, S100A10, SNORD116-29, UNC13A, SNORA38B, OR9A2, IL20, TMEM144, ATP4A, DCT, RBFOX3, GLRA2, CHRM5, EPHX3, SLITRK6, PLA2G4F, HSPB3, GSG1L, COL20A1, CHCHD5, KRT75, ACTL6B,
SNORA55, C1orf116, ZPLD1, OLIG2, NPPA, CACNA1H, GPHA2, MPP4, PROK1, LRRC26, GPRC5C, TRIM63, FMO2, MIR1827, TXNDC2, ITLN2, S100G, RUNDC3A, IL12A, ZNF474, NRADDP, PCDHB6, HLA-F, DDT, ADAM8,
SV2B, MIR2116, PLEK, VGF, MIR23B, CRYAB, ADAMTS2, INSC, PLA2G4D, FBXO40, F13A1, GPBAR1, GPR83, ACSBG1, PLEKHA6, AMT, RSAD2, CNGA3, CCR3, SH2D6, DHH, C1orf162, OVOL1, ACTA1, DMRT3,
SVOP, MARCO, CALHM1, TRIM50, CNTN2, KCNH6, WFDC1, BCL2L15, KCNK3, KRT81, TMSB4Y, IL17C, CPLX1, SIM1, POU3F1, CTRB1, SPRR1A, OPTC, RAB4B, TRIM67, KRT7, SLCO1B1, H2BW2, FAM9C, APOA2,
SAMD3, HCN1, TMEM26, FER1L6, SPIN2A, SGCZ, MYADM, ENAM, MIR646HG, PDCL2, CABP7, NRG2, SRRM3, HRH1, SNORD91A, PABPC1L2A, SLFNL1, IDI2-AS1, PRAMEF14, MC5R, ARC, HS3ST6, TNNT2, APCDD1L, ALPL,
RAET1L, DCX, AKNAD1, VIPR2, DNAI3, ARGFXP2, UOX, ZNF177, XIST, LCN2, OLFM4, NT5C1A, FUT5, GNG7, VAT1L, MIR590, CXCL1, MACC1, KRT86, C22orf31, MIR34B, TMCO2, SPOCK1, ABCA10, ACKR5,
SYT8, FCGR1A, NMNAT2, HNRNPA3P1, HHLA1, PIPSL, PNPLA5, LMO1, KRTAP5-9, LEFTY1, SPAG6, NOS3, KCNA7, ANKRD35, KRTAP2-4, PTGES, CT62, ADAD2, PLAC4, C3orf22, CHGB, SMOC1, HES5, IL18, KCNMB1,
SYT6, MOV10L1, PDE6G, SYNGR4, WNT6, S100A16, SPATA12, DKK2, GJA9, LTF, THBS1, PCDHGB1, C17orf78, DSPP, MAFA, SERF1A, STAB1, PRH2, MIR3939, ST18, CHP2, SIGLEC10, TUBA3E, CNTNAP4, DMD,
TTTY15, SCARNA8, AQP8, CLVS1, GNAT3, XKR4, BTNL9, PXT1, MIR3173, PRICKLE4, MIR602, AGR3, AGRP, MLC1, C12orf71, ALOX15, KRTAP9-4, TMEM100, LYPLA2P1, CCR7, CA7, MASP1, PCDHGB7, MYO15A, IGF2BP1,
SHE, PTPRVP, SPATA31J1, DMBX1, DLX3, EDN1, SCNN1B, KCNE4, NCF1B, SP140, S100A14, SFMBT2, KIAA1210, CLCNKA, SNORD116-18, CYS1, THEMIS, TRIM48, RAD51, CHGA, CLIC3, ARHGAP29, GJB3, HPSE2, IFI27,
PAX5, KRTAP1-1, ALPK3, GRIA1, PRKG1, DNTT, ANGPTL1, NOD2, HCRTR1, PCDHA4, GOLGA7B, RS1, BCL6B, ST13P4, COL6A6, POM121L2, CA5A, AKR1C1, SNORA31, MBOAT4, PROK2, CSF1R, NES, KIF17, CPB2,
CPA4, DIRAS2, NRSN1, NDRG1, SULF2, XG, TBL1Y, IL16, CER1, CKM, MIR132, C11orf42, SPRR2A, LHFPL3, VSTM2L, PGAM4, SASH3, SNORA12, GCM1, PDE7B, PLA1A, FGL1, STAC2, NEUROG3, GMFG

Perturbed factor: ZFP36L1 (DataSet_03_454)
